NEMP2
Homo sapiens, CM4AI KOLF21J CRISPRi Gene Perturbation Atlas, Harmonizome

Up-regulated genes (207):
ERVK3-1, THAP3, PCDHB13, SPATA25, MS4A3, ARHGAP31, ATP13A4, DEFB109B, ADRB1, GLIPR1L2, ZC3H12D, CYSLTR1, ERLN, ODAPH, BDKRB1, CATSPERQ, SLC22A24, DEFB135, PCDHA8, OR7C1, SVOP, INSRR, TMEM47, MMP21, ALPG,
HKDC1, EMCN, ANKRD22, TRMT61B, ZNF541, PHOSPHO1, RPL18A, HAMP, H3-7, CCDC68, PRR29, NPIPA9, TESPA1, RAB7B, NACA, NANOS2, ABRAXAS1, SLC25A45, PDK1, PTH, CIMAP1D, H4C12, JADE2, CD48, ACAT2,
IL12RB1, CEP55, SMPD3, CDHR5, CHI3L1, AREG, MAL, BOLA2, PHYHIPL, ERH, STX1B, DIO3, S100G, BMP3, TMIE, LPA, SLC26A1, TMEM60, OR52I2, TEX29, GIP, ZNF593OS, DSG3, BMP5, CCDC154,
KLHL6, CASS4, GREP1, ADRA1B, RTL9, SRRM4, UNC13C, BEST1, GOLGA6L4, TMC3, GLIS1, MYEOV, TMEM176A, PIGZ, RGS4, PSD3, NLRP10, LMOD2, VAV1, PPBP, PTGER1, ISCU, CPB1, PRSS22, DYNC2I1,
TNFSF18, LRBA, DUSP10, SPATA31H1, TCAF2, CDH19, THOC2, GDPD5, RPLP0, VSX1, ISLR, TMC2, SERPINB3, MYF6, NUB1, NINL, S100PBP, SPIN2A, PAX6, ANXA2R, AQP3, C10orf67, TEX38, SPINT2, TDRD1,
VSIR, GOLGA8T, SLC17A6, OSGIN1, ZC2HC1B, LYSET, STAB1, C9orf152, TFEC, CNR2, WFDC6, VGF, FNDC4, ROM1, RAET1E, CAPSL, DMRTC1B, EPHB3, ZNF385C, SERP2, MCIDAS, KLK7, CST7, POTEJ, MINAR1,
VPREB3, CLEC5A, PLEKHS1, C1QL4, GCM1, WEE2, KCNE2, CLEC12A, RAB40AL, NTAQ1, ZNG1A, AGBL4, ZCCHC12, HLA-DOB, KRT17, MYH1, CFAP65, ADAM18, TPPP3, PPP1R3G, ZFP92, MUC22, TMPPE, CST1, LPO,
CHRNB2, AMER2, MORN5, STPG3, CRYGC, TLE2, P2RX3, TMEM255A, TRNT1, NUPR1, DDX60, CD53, TBPL2, ADGRF5, NCR3LG1, ZNF703, MROH5, SLC38A3, CPA1, TRIM72, MPEG1, OR2A12, LCN15, CLEC1A, HHIPL2,
PLA2G5, PRND, TRIM7, SLC2A3, SPMIP9, DLL4, ATM
